Organism: Homo sapiens
Source: Enrichr library LINCS L1000 Chem Pert
Set type: genes differentially expressed after treatment with a drug or compound
Resource: https://clue.io/

Up-regulated or higher (34):
ALG6, ARID3B, ARL2BP, ATG4A, DCTN5, EFCAB11, EIF1AX, EPAS1, FBLN2, IDH2, IFT122, IFT74, IFT81, IGHM, INHBE, ITGB4, ITGB5, ITIH4, KCNS3, LOC100134713, MYO9B, NPHS1, NPHS2, NPM1, NR4A2,
NRG1, PPP2R5B, PRRC2C, PTMA, RAB15, RASA1, SLC13A4, TCF12, YTHDF2

Down-regulated or lower (51):
- AKAP13 (A-kinase anchoring protein 13)
- AKT1 (AKT serine/threonine kinase 1)
- ALDH3A2 (aldehyde dehydrogenase 3 family member A2)
- ANKHD1 (ankyrin repeat and KH domain containing 1)
- ARL3 (ARF like GTPase 3)
- ASRGL1 (asparaginase and isoaspartyl peptidase 1)
- ATP2B3 (ATPase plasma membrane Ca2+ transporting 3)
- AUP1 (AUP1 lipid droplet regulating VLDL assembly factor)
- BCLAF1 (BCL2 associated transcription factor 1)
- BOP1 (BOP1 ribosomal biogenesis factor)
- BPIFA1 (BPI fold containing family A member 1)
- C2CD2 (C2 calcium dependent domain containing 2)
- CCZ1 (CCZ1 vacuolar protein trafficking and biogenesis associated)
- CEP72 (centrosomal protein 72)
- CES3 (carboxylesterase 3)
- CHD7 (chromodomain helicase DNA binding protein 7)
- CHD8 (chromodomain helicase DNA binding protein 8)
- CHL1 (cell adhesion molecule L1 like)
- CHRNA4 (cholinergic receptor nicotinic alpha 4 subunit)
- CNOT4 (CCR4-NOT transcription complex subunit 4)
- DLEC1 (DLEC1 cilia and flagella associated protein)
- DNAJB6 (DnaJ heat shock protein family (Hsp40) member B6)
- EPHB1 (EPH receptor B1)
- EYA2 (EYA transcriptional coactivator and phosphatase 2)
- FBXO9 (F-box protein 9)
- GABRR2 (gamma-aminobutyric acid type A receptor subunit rho2)
- GRN (granulin precursor)
- GUCY1A2 (guanylate cyclase 1 soluble subunit alpha 2)
- HAGH (hydroxyacylglutathione hydrolase)
- HMGCR (3-hydroxy-3-methylglutaryl-CoA reductase)
- HTR3A (5-hydroxytryptamine receptor 3A)
- IL6ST (interleukin 6 cytokine family signal transducer)
- INSIG1 (insulin induced gene 1)
- LDB3 (LIM domain binding 3)
- MAPKBP1 (mitogen-activated protein kinase binding protein 1)
- MYL9 (myosin light chain 9)
- NPEPL1 (aminopeptidase like 1)
- PAIP1 (poly(A) binding protein interacting protein 1)
- PIGB (phosphatidylinositol glycan anchor biosynthesis class B)
- POP4 (POP4 ribonuclease P/MRP subunit)
- PPP1R7 (protein phosphatase 1 regulatory subunit 7)
- REEP4 (receptor accessory protein 4)
- RPA1 (replication protein A1)
- RREB1 (ras responsive element binding protein 1)
- SH3BP5 (SH3 domain binding protein 5)
- SLC5A6 (solute carrier family 5 member 6)
- ST6GAL1 (ST6 beta-galactoside alpha-2,6-sialyltransferase 1)
- TIMM17B (translocase of inner mitochondrial membrane 17B)
- WASHC3 (WASH complex subunit 3)
- ZNF787 (zinc finger protein 787)
- ZNHIT3 (zinc finger HIT-type containing 3)

Gene list: CPC015 ASC 24H-rosuvastatin calcium-10.0
